Organism: Mus musculus
Source: Enrichr library HDSigDB Mouse 2021
Set type: gene signatures collected for Huntington's disease research
Resource: https://www.hdinhd.org/

Genes (191):
Kcnj10 Syt2 Tfrc Ptpn5 Myo9a Pvalb Gsg1l Grin2a Actn1 Pfas Acadm Sdhd Scn4b Spata2l Adprm Kcna1 Tmem132b Dis3l Serpini1 Spr Mri1 Serpinb9h Ablim2 Cplx2 Prodh
Lmnb1 Necab2 Grm2 Efhd2 Pcsk1n Dlgap3 Fhl1 Grm4 Acot11 Slc25a24 Ddc Slc25a21 Itpr1 Gria3 Umps Itpka Rtn4rl2 Lzts3 Npy Rin1 Pde10a Tmem38a Rgs20 Gaa Gprasp2
Adprh Acap2 Fbxo6 Lgals3bp Cbln1 Dus3l Gprasp1 Plpp3 Abhd14b Bcas1 Pts Pitpnm2 Ptbp1 Ppp3r1 Vim Fbxl16 Upf2 Dkc1 Ttyh3 Polr2a Ppp3ca Crip2 Ttl Arhgef2 Ttpal
Map6d1 Crk Vsnl1 Synpo Lrrc4 Camkk1 Fdps Pde1a Kcnc3 Lrrc8d Rph3a Trim28 Luc7l2 Snx14 Cnksr2 Aprt Dlgap1 Nptxr Ak5 Prrt3 Nt5dc3 Stat1 Dgkz Numa1 Slc4a10
Hapln4 Lingo1 Rgs14 Nisch Ankfy1 Glo1 Wfs1 Ankrd13d Ppp1r1b Sorbs2 Dnajb1 Gpd1 Cab39l Pcbd1 Hp1bp3 Sec23b Sgtb Smarcc1 Nwd2 Arpp19 Lamp5 Tbc1d24 Lgi2 Mlf2 Lmnb2
Scrn2 Tmod1 Brinp2 Inf2 Mfge8 Ppp1r3g Kif21a Ngef Acsl6 Clu Ccdc136 Gpr37l1 Mblac2 Sae1 Gpt Rasgrf2 Rras Dctn6 Selenoo Cdkn1b Camk2a Smc1a Taf15 Them6 Hspa1a
Aifm3 Oga Pde2a Prkcb Astn2 Idi1-ps1 Tmem43 Prkcd Rasgrp2 Sema4a Asl Cacna2d3 Kalrn Acadvl Lmo7 Cdk5r2 Ppp1r1a Clint1 Lpcat4 Ldhd Akap12 Mtpn Hpcal4 L1cam Mast3
Dlgap2 Prex1 Camkk2 Baiap2 Stoml2 Hmgcs1 Nrn1 Olfm1 Pde1b Syt12 Cplx3 Sv2c Snx2 Rilpl1 Cacng3 Nup93

Gene list: Differentially Expressed Proteins In The Cortex Of R6/2 Vs WT PXD008099
